Organism: Homo sapiens
Source: Harmonizome dataset Tahoe Therapeutics Tahoe 100M Perturbation Atlas
Set type: drug perturbation
Association: gene-drug perturbation associations by differential expression of gene following drug perturbation
Measurement: gene expression by RNA-seq

Increased expression (100):
IGFBP3 AKAP12 IGFN1 ADAMTS6 FN1 NDRG1 AHNAK2 SUCNR1 PODXL CDH13 RPS6KA2 SRRM2 FLT1 RABGEF1 CAPN2 ANKRD11 DLG1 SLC39A11 BACE2 CTSB ITGA3 FLNB CUL4A BLCAP DGKG
SIPA1L3 CACNG8 F3 THBS2 HS3ST3A1 EGFR PTPN12 OBSCN DCAF8 DLC1 MEAK7 LNPEP IL1RAPL1 CALM1 HERPUD1 CARD11 ANKRD30B MTCL1 WIPI1 RASSF8 TM4SF1 NAV1 EIF4H MCL1 PIEZO1
ANKUB1 SEPTIN10 KIRREL1 CDIPT ARHGEF10 R3HDM2 MARCHF4 CSPG4 BNIP3L LAMC2 GFPT1 PCCA RAI14 NHSL1 SLFN5 MKNK2 PPP4R1 GOSR2 VEGFC KIAA1549L LIMS1 FLOT1 PBX3 TMEM165 PYGL
ERGIC1 INSYN2B SIN3B S100A11 SFXN3 DGLUCY SHLD2 IMMP2L PLXNB3 DCUN1D3 HGS HSPA8 BPTF LOC102724023 YJEFN3 PRELID3B KDSR RBAK-RBAKDN TMEM39A PCNX4 NAA60 ARCN1 SYTL3 UACA NMT2

Decreased expression (100):
SPARC, GAPDH, TMSB10, AHNAK, FNDC3B, LOX, POTEF, MAP1B, FBN1, PKM, CD44, LDHA, SERPINE1, DST, KCNMA1, S100A10, DCBLD2, SQSTM1, COL5A2, TRIO, COL8A1, RSAD2, UBC, ABCA1, IFIT3,
PTMA, IFIT2, HSPA5, LMNA, PLOD2, HSP90AA1, MARCKS, COL1A2, SPTBN1, HNRNPA2B1, SAMD9, TIMP2, SCD, ZFP36L1, SOD2, ENO1, MAP4K4, TAGLN2, MDM2, EIF4G2, NUCKS1, CANX, BHLHE40, P4HB, ADAM9,
MYH9, TPM4, FBXL7, PHLDA1, MYOF, STAT1, NAP1L1, ATP13A3, ZBTB20, RAB7A, GARS1, YWHAZ, APP, HIVEP2, TLE4, SPAG9, DPYSL3, ABL2, COL3A1, SFTPA2, KLF6, TFPI, TNIP1, OGA, ITGA5,
IFI16, B2M, HNRNPU, IQGAP1, RRBP1, ZC3HAV1, SBF2, CDH2, LGALS1, HSP90B1, SEMA5A, NAV2, TAX1BP1, IFIH1, VIM, ANKRD12, ISG15, ACTN4, AFF4, CENPF, SEPTIN7, PLAT, SMG1, JUN, PGK1

Gene set: Elagolix sodium_A-172
Elagolix sodium perturbation in A-172 cell line (Tahoe Therapeutics)
